Gene set: BRD-A81530502_8009-7630_PC3_24.0_h_10.0_um
Species: Homo sapiens
Database: Harmonizome dataset LINCS L1000 CMAP Signatures of Differentially Expressed Genes for Small Molecules
Set type: small molecule perturbation
Association: gene-small molecule associations by differential expression of gene following small molecule perturbation
Measurement: gene expression by L1000 assay

Increased expression (82):
- 1060P11.3
- ABHD4 (abhydrolase domain containing 4, N-acyl phospholipase B)
- ACKR3 (atypical chemokine receptor 3)
- ATF3 (activating transcription factor 3)
- ATF4 (activating transcription factor 4)
- BMP2 (bone morphogenetic protein 2)
- BNIP3 (BCL2 interacting protein 3)
- BTG3 (BTG anti-proliferation factor 3)
- CADM1 (cell adhesion molecule 1)
- CD55 (CD55 molecule (Cromer blood group))
- CD9 (CD9 molecule)
- CDKN1A (cyclin dependent kinase inhibitor 1A)
- CHAC1 (ChaC glutathione specific gamma-glutamylcyclotransferase 1)
- CHIC2 (cysteine rich hydrophobic domain 2)
- CLIC5 (CLIC family member 5)
- COL11A1 (collagen type XI alpha 1 chain)
- CSRP2 (cysteine and glycine rich protein 2)
- CXADR (CXADR cell adhesion molecule)
- CXCL8 (C-X-C motif chemokine ligand 8)
- DAB2 (DAB adaptor protein 2)
- DDIT4 (DNA damage inducible transcript 4)
- DNAJC6 (DnaJ heat shock protein family (Hsp40) member C6)
- DSP (desmoplakin)
- DUSP1 (dual specificity phosphatase 1)
- EFNA1 (ephrin A1)
- EGFR (epidermal growth factor receptor)
- ENO2 (enolase 2)
- ETS2 (ETS proto-oncogene 2, transcription factor)
- F11R (F11 receptor)
- F3 (coagulation factor III, tissue factor)
- FGFR3 (fibroblast growth factor receptor 3)
- GADD45A (growth arrest and DNA damage inducible alpha)
- GBE1 (1,4-alpha-glucan branching enzyme 1)
- GDF15 (growth differentiation factor 15)
- GREM1 (gremlin 1, DAN family BMP antagonist)
- HBEGF (heparin binding EGF like growth factor)
- HILPDA (hypoxia inducible lipid droplet associated)
- HK2 (hexokinase 2)
- HMGCS1 (3-hydroxy-3-methylglutaryl-CoA synthase 1)
- INHBA (inhibin subunit beta A)
- ITM2C (integral membrane protein 2C)
- JAG1 (jagged canonical Notch ligand 1)
- JUNB (JunB proto-oncogene, AP-1 transcription factor subunit)
- JUND (JunD proto-oncogene, AP-1 transcription factor subunit)
- KCNK1 (potassium two pore domain channel subfamily K member 1)
- KDM3A (lysine demethylase 3A)
- KLF6 (KLF transcription factor 6)
- KRT6B (keratin 6B)
- MAFF (MAF bZIP transcription factor F)
- MAP1LC3B (microtubule associated protein 1 light chain 3 beta)
- MFAP2 (microfibril associated protein 2)
- MMP10 (matrix metallopeptidase 10)
- MT1M (metallothionein 1M)
- MXI1 (MAX interactor 1, dimerization protein)
- MYC (MYC proto-oncogene, bHLH transcription factor)
- NDRG1 (N-myc downstream regulated 1)
- NRG1 (neuregulin 1)
- PALLD (palladin, cytoskeletal associated protein)
- PCDH17 (protocadherin 17)
- PDGFA (platelet derived growth factor subunit A)
- PELI1 (pellino E3 ubiquitin protein ligase 1)
- PMAIP1 (phorbol-12-myristate-13-acetate-induced protein 1)
- PTP4A1 (protein tyrosine phosphatase 4A1)
- PTPRC (protein tyrosine phosphatase receptor type C)
- RAB11FIP1 (RAB11 family interacting protein 1)
- RGCC (regulator of cell cycle)
- RIOK3 (RIO kinase 3)
- SEC14L1 (SEC14 like lipid binding 1)
- SERINC5 (serine incorporator 5)
- SFN (stratifin)
- SIK1 (salt inducible kinase 1)
- SLC2A1 (solute carrier family 2 member 1)
- SLC2A3 (solute carrier family 2 member 3)
- SLC3A2 (solute carrier family 3 member 2)
- SLC7A11 (solute carrier family 7 member 11)
- SQSTM1 (sequestosome 1)
- TGFB2 (transforming growth factor beta 2)
- TIMP3 (TIMP metallopeptidase inhibitor 3)
- TNIP1 (TNFAIP3 interacting protein 1)
- TP53BP2 (tumor protein p53 binding protein 2)
- TUFT1 (tuftelin 1)
- VEGFA (vascular endothelial growth factor A)

Decreased expression (37):
- ATP1A1 (ATPase Na+/K+ transporting subunit alpha 1)
- AURKA (aurora kinase A)
- CA12 (carbonic anhydrase 12)
- CCNA2 (cyclin A2)
- CDC20 (cell division cycle 20)
- CDC25B (cell division cycle 25B)
- CENPA (centromere protein A)
- CRYBG1 (crystallin beta-gamma domain containing 1)
- CTSH (cathepsin H)
- DCPS (decapping enzyme, scavenger)
- DLGAP5 (DLG associated protein 5)
- DUSP4 (dual specificity phosphatase 4)
- EXOSC7 (exosome component 7)
- GATM (glycine amidinotransferase)
- H4C3 (H4 clustered histone 3)
- HDDC2 (HD domain containing 2)
- HOXA10 (homeobox A10)
- HOXC6 (homeobox C6)
- KIF20A (kinesin family member 20A)
- LMNB1 (lamin B1)
- LOXL1 (lysyl oxidase like 1)
- MAP3K5 (mitogen-activated protein kinase kinase kinase 5)
- NT5DC2 (5'-nucleotidase domain containing 2)
- OBSL1 (obscurin like cytoskeletal adaptor 1)
- PIP (prolactin induced protein)
- PLAAT4 (phospholipase A and acyltransferase 4)
- PLK1 (polo like kinase 1)
- PSMB8 (proteasome 20S subunit beta 8)
- RARRES1 (retinoic acid receptor responder 1)
- RRS1 (regulator of ribosome synthesis 1)
- SFRP1 (secreted frizzled related protein 1)
- SORL1 (sortilin related receptor 1)
- SRSF7 (serine and arginine rich splicing factor 7)
- TMX4 (thioredoxin related transmembrane protein 4)
- TOP2A (DNA topoisomerase II alpha)
- TSEN2 (tRNA splicing endonuclease subunit 2)
- TSPYL5 (TSPY like 5)
